linc1366 experiment 84
Mus musculus, LncRNA2Target, expression changes after lncRNA knockdown or overexpression

Genes that go up (39):
1600014C23Rik, Agbl5, Arhgef19, Arsg, Atg101, Dppa2, Gdf9, Gpr146, H2bc21, Hoxb5, Icos, Kir3dl2, Lbx2, Ldhd, Lrrc51, Morn5, Mrtfb, Mttp, Nr1d1, Nr2f6, Ost4, Rarg, Ropn1l, Septin3, Sh3rf2,
Slamf9, Slc25a29, Stxbp5, Sycp2, Tcstv1a, Tex19.1, Tmem260, Tmub1, Ubox5, Ubxn11, Usp17la, Yif1a, Zfp277, Zfp810

Genes that go down (9):
- Adgra3 (adhesion G protein-coupled receptor A3)
- Fgf5 (fibroblast growth factor 5)
- Lysmd2 (LysM, putative peptidoglycan-binding, domain containing 2)
- Ndufs4 (NADH:ubiquinone oxidoreductase core subunit S4)
- Piezo2 (piezo-type mechanosensitive ion channel component 2)
- Pxdc1 (PX domain containing 1)
- Spata13 (spermatogenesis associated 13)
- Spopl (speckle-type BTB/POZ protein-like)
- Tmod2 (tropomodulin 2)
